Organism: Mus musculus
Source: Enrichr library Gene Perturbations from GEO
Set type: genes differentially expressed after knockdown, knockout, mutation or overexpression of the named gene
Resource: http://www.ncbi.nlm.nih.gov/geo/

Up-regulated or higher (223):
2010001K21Rik, 2210402A03Rik, 2310001H17Rik, 2810040C05Rik, 2900076A13Rik, 4432414F05Rik, 4833414E09Rik, 4833428M15Rik, 4930556M19Rik, 4930578G10Rik, 5330403D14Rik, 5830417I10Rik, 5930405F01Rik, 6030451C04Rik, 8030447M02Rik, 8030448K23Rik, 8030494B02RIK, 8030497I03Rik, 9530053H05Rik, A030007N12Rik, A130001G05Rik, A430033K04Rik, A630001G21Rik, Abcg3, Acoxl,
Acsm3, Adgrd1, Adgrg3, AI314760, AI506816, AI594671, Amhr2, Ang3, Ankrd33b, Arsj, Aspg, Atp6v1b1, AU021760, B3gnt3, B930053N05Rik, Baiap2l1, BB070754, BB163080, BC018473, BC030308, Bpifa1, Bpifa2, Bpifb1, Btg2, C130057M05Rik,
C1qtnf2, C1qtnf3, C230037E05RIK, Calcr, Cass4, Ccar2, Ccl17, Ccn5, Ccnb1ip1, Cd274, Cdhr1, Cfap184, Chd4, Ciart, Cidea, Ciita, Cldn8, Clybl, Cnmd, Col10a1, Col1a1, Comp, Corin, Cpt1b, Csf2rb,
Cst8, Cybrd1, Cyp1a1, Cytl1, D030002E05Rik, D10Ertd638e, D11Ertd80e, D1Ertd564e, D5Ertd255e, D630036G22Rik, D630038D15Rik, D730035F11Rik, Dbp, Dcaf17, Dhcr24, Dubr, Ear3, Efhd1, Eln, Elovl3, Fcer2a, Fzd6, G530011O06Rik, Gan, Gbp10,
Gbp6, Gbp7, Gbp8, Gdpgp1, Glycam1, Gm11266, Gm2192, Gm2590, Gm3373, Gm4432, Golm2, Gpr34, Gsn, Gvin1, H2-Ea, H2-K1, H2-Q8, H2bc18, H60a, Hmcn1, Hpx, Htra4, Ier5, Ifi44, Ifi47,
Ifit1, Igtp, Iigp1, Il22ra2, Irgm1, Irgm2, Itga6, Jag1, Kcne3, Klra16, Klra17, Klra3, Klre1, Lgr6, Lncpint, LOC100048884, LOC100503057, LOC552901, LOC552902, Ltf, Ly6i, Lzts3, Metap1d, Mir17hg, Mlana,
Mrc2, Ms4a4c, Ms4a6c, Muc5b, Mybpc3, Myrip, Nckap5, Ndrg4, Neurl3, Nlrc5, Nos3, Notum, Nppa, Npy, Nr1d1, Nrcam, Nwd1, Otop1, P2rx5, Padi4, Paqr6, Pcdhb21, Pglyrp1, Plcxd3, Plin5,
Pln, Cap1, Psmc3ip, Ptgir, Rasal3, Rbm38, Rbm45, Reg3g, Rnu7, Rsph1, Rsph14, Rtp3, Scgb3a1, Serpina3c, Serpina3g, Serpinb1b, Slc15a2, Slc22a3, Slc2a10, Slc47a1, St6galnac1, St6galnac2, Stat2, Sult5a1, Tbx21,
Tekt2, Tex11, Tfg, Tgtp1, Thoc2l, Tlr1, Tnc, Treml4, Trub2, Tspan18, Tubb1, Tubb4a, Ucp1, Wif1, Xaf1, Xlr3b, Xlr4c, Xxylt1, Zfp146, Zfp33b, Zfp687, Zfp764l1, Zfp994

Down-regulated or lower (375):
0710001D07Rik, 1110002E22Rik, 2300002M23Rik, 2310043M15Rik, 2610005L07Rik, 3300002P09Rik, 6820431F20Rik, 8430408J09Rik, 8430426J06Rik, 9130221J17Rik, 9630013D21Rik, Loricrin, Abcb6, Abhd1, Acaa1b, Acox2, Acsm1, Acta1, Actn3, Ada, Adh1, Adi1, Adipoq, Ahsp, Akr1b8,
Akr1c19, Alas2, Aldh3a1, Alox12b, Alox15, Angptl7, Ank, Ankrd26, Anxa9, Aox1, Aox3, Aox4, Apobec2, Arg1, Arhgap20, Armh4, Asb5, Asprv1, Atp2a1, AW987390, Bbof1, BC048546, BC100530, Bcan, Bglap2,
Birc5, C5ar1, Ca3, Calm4, Capns2, Casq1, Ccdc122, Ccl8, Cd209g, Cd300lg, Cd5l, Cd8b1, Cd99, Cdc6, Cdk1, Cdsn, Ces1e, Ces1f, Ces1g, Ces1h, Chchd4, Cidec, Ckap2, Clec4n, Cma1,
Cmya5, Cnfn, Cpne2, Crabp2, Crct1, Creg1, Crisp1, Csprs, Csrnp1, Cst6, Csta1, Ctse, Ctsg, Ctxn3, Cwc22, Cxcl13, Cxcl17, Cxcr6, Cyp1b1, Cyp2a5, Cyp2e1, Cysrt1, Ddit4l, Ddr2, Ddt,
Defb4, Derl3, Dmkn, Dner, Dsc1, Dsg1a, Dsg1b, Duoxa1, Dynap, E330020D12Rik, Ear1, Ect2, Ednrb, Egr2, Elovl4, Endou, Ephx3, Fads2b, Fam25a, Fbp1, Fcgr3, Fetub, Fgfbp1, Flg, Fibin,
Folr2, Fst, Gclc, Gjb2, Gjb6, Gkn3, Glrx, Gm17748, GM19270, Gm7609, Gm8096, Gm94, Golt1b, Gpc5, Gpld1, Gpr15lg, Gpr171, Gpr87, Gpx2, Grhl3, Gsdma, Gsdmc, Gss, Gsta1, Gsta3,
Gsta4, Gstm1, Gstm2, Gstt1, Gstt2, Gstt3, Gzmk, H19, H4c3, H4c8, H60c, Hal, Hc, Hexd, Hrnr, Hs3st3a1, Hsd17b2, Ifi211, Ighg1, Ighg2b, Ighg3, Ighm, Igkc, Igkv6-15, Igkv6-20,
Il17b, Il1a, IL1F9, Il36a, Il36b, Il36rn, Ildr2, Itgb6, Kcnk2, Kctd12b, Klrc1, Klrg1, Kplce, Kprp, Krt13, Krt14, Krt15, Krt32, Krt4, Krt5, Krt78, Krt79, Krtdap, Lce1a1, Lce1a2,
Lce1b, Lce1c, Lce1d, Lce1h, Lce1i, Lce3a, Lce3b, Lce3c, Lce3f, Lep, Lgals7, Lipk, Lipm, LOC100503611, LOC100503923, LOC100504898, LOC100505027, LOC101056043, Lrtm2, Ltc4s, Ly6d, Ly75, Ly96, Lypd2, Lypd3,
Lypd5, Marco, Mela, Mettl21e, Mki67, Mpo, Mreg, Mt4, Mthfd1l, Muc15, Mybpc1, Mybpc2, Mybph, Myh1, Myh8, Myl1, Myl3, Mylk4, Mylpf, Myom3, Myot, Myoz1, Naalad2, Neb, Nfe2l2,
Ngp, Nlrp10, Npl, Nqo1, Olfml2a, Olr1, Orm1, Osgin1, Otop3, Pcdhb12, Pdgfc, Perp, Pinlyp, Pir, Pkp1, Pla2g4b, Rbp7, Prg4, Psapl1, Ptgr1, Ptprg, Rab15, Rab32, Rab3d, Rasd1,
Rassf6, Rbm46, Retnla, Rflna, Ring1, Rnf227, Rpl3l, Rpl7l1, Rps4l, Rptn, Rsph9, Ryr1, S100a14, Saa3, Sbsn, Sdr16c5, Sdr16c6, Serpina1a, Serpina1b, Serpinb11, Serpinb12, Serpinb2, Serpinb3a, Serpinb3c,
Serpinb5, Serpinb7, Sfn, Sim2, Sirpb1a, Slc25a12, Slc38a4, Slc40a1, Slc5a1, Slc5a12, Slc6a2, Slc6a20a, Slpi, Smtnl1, Spata6l, Spink5, Sprr1a, Sprr1b, Sprr2a1, Sprr2a2, Sprr3, Spta1, Sptssb, Srpx2, Steap4,
Sult2b1, Susd2, Tbxas1, Me1, Teddm3, Tfec, Tff2, Tgm1, Tgm3, Thbs2, Them5, Timd4, Tk1, Tlcd3a, Tmem14c, Tmem154, Tmem205, Tmem252, Tmem255a, Tmem40, Tmem45a2, Tmem45b, Tmem54, Tmem71, Tmprss11a,
Tmprss13, Tmsb15l, Tnfaip2, Tnnc2, Tnni2, Tnnt3, Tpm2, Trib3, Trim29, Tshb, Ttpa, Txnrd1, Ube2c, Ugt1a10, Vat1l, Vsig4, Wasf1, Wfdc12, Wfdc21, Wfdc5, Wfdc6a, Wnk4, Zfp937, Zfp979, Zswim7,
Zwilch

Gene list: Nfe2l2 KO mouse GSE18344 sample 959
Study: GSE18344
